CBFA2T2
Homo sapiens, Harmonizome dataset CM4AI KOLF21J CRISPRi Gene Perturbation Atlas

core-binding factor, runt domain, alpha subunit 2; translocated to, 2. In acute myeloid leukemia, especially in the M2 subtype, the t(8;21)(q22;q22) translocation is one of the most frequent karyotypic abnormalities. The translocation produces a chimeric gene made up of the 5'-region of the RUNX1 (AML1) gene fused to the 3'-region of the CBFA2T1 (MTG8) gene. The chimeric protein is thought to associate with the nuclear corepressor/histone deacetylase complex to block hematopoietic differentiation. The protein encoded by this gene binds to the AML1-MTG8 complex and may be important in promoting leukemogenesis. Several transcript variants are thought to exist for this gene, but the full-length natures of only three have been described. [provided by RefSeq, Jul 2008] (NCBI Entrez Gene Database, 9139)

Set type: gene perturbation
Association: gene-gene perturbation associations by differential expression of gene A following perturbation of gene B
Measurement: gene expression by RNA-seq

Increased expression (211):
TAS2R5, IGFL3, CELF6, OR51A7, CYP2E1, MGAM2, NDST4, PCDHB6, DGAT2L6, HES7, SDR9C7, FBXL8, SBK3, CFHR4, COX4I2, UPK3B, COL20A1, AGTR1, CHRND, AKR7L, MS4A4E, CNTNAP4, CASP5, SMIM5, UMODL1,
SOWAHB, NAA11, CRYGA, ATOH7, GALR2, UBE2NL, TMC2, SLC28A2, GNAT3, UMOD, KCNJ5, SSTR4, PECAM1, CA1, THRSP, CXCL1, ADAMTSL5, PTGER4, GYS2, SLC22A14, TEKTL1, IRAG2, SELE, TMOD4, GBP6,
UNC93A, MCHR1, TCERG1L, DUSP8, SPRR2A, H2BC1, VSIR, LINC02268, IRF2-DT, GREP1, CLEC20A, H1-8, CCDC190, CCN6, DEPP1, CPHXL2, SPRR2F, MLN, CCR8, GJD2, PRR18, APOBEC4, TLR7, CIROZ, ZNF436,
FPR2, TBX22, NR0B1, TACR2, C20orf202, SLC2A2, SLC2A5, TMPRSS5, TSPAN8, GCSAM, OPN5, PTH, UTS2, ZNF99, STEAP4, CHST5, EMP1, PCDHGA2, LMOD2, VWA3A, TEX12, HK3, IL9R, ITGB2, SULT2A1,
CCL17, LRRC43, RSAD2, PSAP, GRIN1, DYDC1, CTAGE4, CYP2A6, C2orf66, B4GALNT2, SYNGR4, SERPINB8, ARHGAP40, MEPE, EOMES, TEX29, SLC18A1, BTG4, NLRP14, RAB6C, TSPAN16, GPR61, CDPF1, IGLL1, SLC38A3,
FLRT3, CYP2D6, RIBC1, HMGB4, GAL3ST2, TBC1D26, OXER1, BSND, SHISA3, TMIGD2, MMP13, MAGEA12, SUN3, ZBED6, BCAS1, CYP2W1, MYOZ2, PCDHGA11, LCP2, TMEM132C, PCDHGB4, ERMN, TMPRSS15, TMEM52B, PRSS21,
RAMACL, NR6A1, MYO19, ZNF114, SLC17A9, TMEM260, SGSM1, RNASEH2A, MTCL1, AGO2, DCLK3, ASPHD1, HOOK3, ZNF644, PDE6D, LSM12, SCAF11, AFMID, RNF13, GABRQ, KIF6, EBLN2, TUBGCP2, ZFP36L2, PPP6R3,
MACROH2A1, GDA, PLA2G4E, HCRT, C3orf49, NUDT9, CARS1, UPK1B, TP53INP2, C9orf43, SLC5A4, MEDAG, E2F5, ITK, SLC24A4, CYP2J2, NOTCH3, PRSS16, ATP13A2, FAHD1, SEMA6D, PARP10, PPP3CC, ROBO2, EMP3,
BTBD10, PNPLA7, ABCB5, AFTPH, EIF4E2, THAP10, COA1, DDHD2, CDK10, ITSN1, RYR1

Decreased expression (103):
KCNA2, CARD6, SLC7A14, RCN3, IFIT1, PCDHGB7, ZNF548, ASNS, BMP4, OR52A5, ABHD1, CKM, ACKR3, ECEL1, OXT, LRRC38, SOX30, SLC16A6, GABRB1, RGPD4, LGALS4, NPAS4, MYH15, LCN2, KRT86,
ART4, VWF, RHCG, GFY, ABLIM3, TENT5C, CABCOCO1, SMIM45, CMKLR1, C6orf118, GOLGA6B, ZNF467, SAMD11, ELAPOR1, CSTB, IRF2BP2, PTPRN, CSPG5, ZIC3, SUCLG1, RAI14, FBXO43, TGFB1, DORIP1, PDLIM2,
EID3, SF3B4, ITGAV, ZMAT5, TSHZ3, TRAIP, PLAGL1, PDCD10, PLXDC1, RSPH9, TMEM121B, SPATA33, PEX5L, ZNF597, OSCAR, CEL, ZNF721, MRAS, TLCD4, KSR2, H2AC25, HECW2, TRERF1, CEP350, SLC68A1,
SLC25A19, CHD9NB, EFTUD2, PPP1R13B, MBD1, FAT4, IDUA, HMOX2, ABRAXAS1, CCN2, FBXO33, DCP1A, SPATA32, ZCCHC24, GLUD1, CDH26, NSMCE1, NKAIN4, KIAA2012, TAFA2, CBFA2T2, NBEAL1, GINS2, ARL5A, POLR3D,
MRPS17, CREB3L2, PRDX6
